Organism: Homo sapiens
Source: Enrichr library LINCS L1000 Chem Pert
Set type: genes differentially expressed after treatment with a drug or compound
Resource: https://clue.io/

Up-regulated or higher (135):
- KCNJ12 (potassium inwardly rectifying channel subfamily J member 12)
- AKR1C1 (aldo-keto reductase family 1 member C1)
- ATP2A3 (ATPase sarcoplasmic/endoplasmic reticulum Ca2+ transporting 3)
- CD84 (CD84 molecule)
- APOOL (apolipoprotein O like)
- DPT (dermatopontin)
- ADSL (adenylosuccinate lyase)
- CDC5L (cell division cycle 5 like)
- COCH (cochlin)
- TENT4A (terminal nucleotidyltransferase 4A)
- TNFRSF11B (TNF receptor superfamily member 11b)
- SND1-IT1 (SND1 intronic transcript 1)
- TATDN2 (TatD DNase domain containing 2)
- CDC42EP1 (CDC42 effector protein 1)
- GPR22 (G protein-coupled receptor 22)
- TRIM13 (tripartite motif containing 13)
- CYP2R1 (cytochrome P450 family 2 subfamily R member 1)
- LDB1 (LIM domain binding 1)
- GRN (granulin precursor)
- CCKBR (cholecystokinin B receptor)
- FOXI1 (forkhead box I1)
- FAM135A (family with sequence similarity 135 member A)
- ZNF512B (zinc finger protein 512B)
- EDDM3B (epididymal protein 3B)
- CASC3 (CASC3 exon junction complex subunit)
- PPARG (peroxisome proliferator activated receptor gamma)
- BIRC2 (baculoviral IAP repeat containing 2)
- PLCE1 (phospholipase C epsilon 1)
- PAX4 (paired box 4)
- CLDND1 (claudin domain containing 1)
- BTBD7 (BTB domain containing 7)
- IFNW1 (interferon omega 1)
- HADHA (hydroxyacyl-CoA dehydrogenase trifunctional multienzyme complex subunit alpha)
- UMPS (uridine monophosphate synthetase)
- MPC2 (mitochondrial pyruvate carrier 2)
- DGCR6L (DiGeorge syndrome critical region gene 6 like)
- TANK (TRAF family member associated NFKB activator)
- PPY2P (pancreatic polypeptide 2, pseudogene)
- EPHB2 (EPH receptor B2)
- C2orf72 (chromosome 2 open reading frame 72)
- ALDH6A1 (aldehyde dehydrogenase 6 family member A1)
- PKP3 (plakophilin 3)
- GUCY1B1 (guanylate cyclase 1 soluble subunit beta 1)
- COPZ2 (coat protein complex I subunit zeta 2)
- PPP2R5D (protein phosphatase 2 regulatory subunit B'delta)
- GNRHR (gonadotropin releasing hormone receptor)
- HLA-DOA (major histocompatibility complex, class II, DO alpha)
- ASCL1 (achaete-scute family bHLH transcription factor 1)
- SLC5A6 (solute carrier family 5 member 6)
- C19orf53 (chromosome 19 open reading frame 53)
- ZNF148 (zinc finger protein 148)
- MAPRE3 (microtubule associated protein RP/EB family member 3)
- ARHGAP35 (Rho GTPase activating protein 35)
- CDKN2D (cyclin dependent kinase inhibitor 2D)
- SYNE2 (spectrin repeat containing nuclear envelope protein 2)
- ATXN7L1 (ataxin 7 like 1)
- NOX4 (NADPH oxidase 4)
- CEP72 (centrosomal protein 72)
- SLC2A6 (solute carrier family 2 member 6)
- SIRT3 (sirtuin 3)
- SPACA9 (sperm acrosome associated 9)
- ARL3 (ARF like GTPase 3)
- CASP6 (caspase 6)
- PECR (peroxisomal trans-2-enoyl-CoA reductase)
- P4HTM (prolyl 4-hydroxylase, transmembrane)
- AGER (advanced glycosylation end-product specific receptor)
- CARD8 (caspase recruitment domain family member 8)
- TP53 (tumor protein p53)
- AKAP13 (A-kinase anchoring protein 13)
- NKAPD1 (NKAP domain containing 1)
- GUCY1B2 (guanylate cyclase 1 soluble subunit beta 2 (pseudogene))
- GNL3L (G protein nucleolar 3 like)
- HSPA1L (heat shock protein family A (Hsp70) member 1 like)
- DCAF11 (DDB1 and CUL4 associated factor 11)
- ERAL1 (Era like 12S mitochondrial rRNA chaperone 1)
- APC2 (APC regulator of Wnt signaling pathway 2)
- ATP6V0E1 (ATPase H+ transporting V0 subunit e1)
- CALU (calumenin)
- IFNGR1 (interferon gamma receptor 1)
- CDC40 (cell division cycle 40)
- STIMATE (STIM activating enhancer)
- PTK2B (protein tyrosine kinase 2 beta)
- GRM1 (glutamate metabotropic receptor 1)
- CASP10 (caspase 10)
- IFT122 (intraflagellar transport 122)
- DYRK2 (dual specificity tyrosine phosphorylation regulated kinase 2)
- MOG (myelin oligodendrocyte glycoprotein)
- TIMCC (TIM double twin CX3C motif chaperone)
- DOCK9 (dedicator of cytokinesis 9)
- HERC5 (HECT and RLD domain containing E3 ubiquitin protein ligase 5)
- CCNA1 (cyclin A1)
- MEST (mesoderm specific transcript)
- GTPBP1 (GTP binding protein 1)
- LARP4 (La ribonucleoprotein 4)
- RAP1GAP (RAP1 GTPase activating protein)
- ATP1A1 (ATPase Na+/K+ transporting subunit alpha 1)
- ZC3H7B (zinc finger CCCH-type containing 7B)
- PSMB8 (proteasome 20S subunit beta 8)
- H4C4 (H4 clustered histone 4)
- NR1H2 (nuclear receptor subfamily 1 group H member 2)
- APOE (apolipoprotein E)
- ABCA4 (ATP binding cassette subfamily A member 4)
- SUGCT (succinyl-CoA:glutarate-CoA transferase)
- ATP5F1D (ATP synthase F1 subunit delta)
- ADAM23 (ADAM metallopeptidase domain 23)
- ASMT (acetylserotonin O-methyltransferase)
- FAM182B (family with sequence similarity 182 member B)
- GPC4 (glypican 4)
- CUL3 (cullin 3)
- CLSPN (claspin)
- BLCAP (BLCAP apoptosis inducing factor)
- ALDH4A1 (aldehyde dehydrogenase 4 family member A1)
- JMJD7 (jumonji domain containing 7)
- GHR (growth hormone receptor)
- P2RY13 (purinergic receptor P2Y13)
- TGFBR2 (transforming growth factor beta receptor 2)
- HCG4B (HLA complex group 4B)
- SEC63 (SEC63 protein translocation regulator)
- ISYNA1 (inositol-3-phosphate synthase 1)
- TLCD3A (TLC domain containing 3A)
- GTF2H3 (general transcription factor IIH subunit 3)
- TGFB2 (transforming growth factor beta 2)
- ENTPD4 (ectonucleoside triphosphate diphosphohydrolase 4)
- ARMH3 (armadillo like helical domain containing 3)
- HEMK1 (HemK methyltransferase 1, mitochondrial release factors N(5)-glutamine)
- AKT1 (AKT serine/threonine kinase 1)
- ACVR1 (activin A receptor type 1)
- GYS1 (glycogen synthase 1)
- ESYT1 (extended synaptotagmin 1)
- CD55 (CD55 molecule (Cromer blood group))
- ATXN10 (ataxin 10)
- NOSIP (nitric oxide synthase interacting protein)
- ASMTL (acetylserotonin O-methyltransferase like)
- CNPPD1 (cyclin Pas1/PHO80 domain containing 1)
- STAMBP (STAM binding protein)

Down-regulated or lower (63):
- GFAP (glial fibrillary acidic protein)
- H3-3B (H3.3 histone B)
- KHK (ketohexokinase)
- CD7 (CD7 molecule)
- DAXX (death domain associated protein)
- HROB (homologous recombination factor with OB-fold)
- TOR1A (torsin family 1 member A)
- SMYD3 (SET and MYND domain containing 3)
- ELAVL3 (ELAV like RNA binding protein 3)
- NR0B1 (nuclear receptor subfamily 0 group B member 1)
- NR0B2 (nuclear receptor subfamily 0 group B member 2)
- CASP10 (caspase 10)
- ACOX1 (acyl-CoA oxidase 1)
- NQO2 (N-ribosyldihydronicotinamide:quinone dehydrogenase 2)
- PLEKHH3 (pleckstrin homology, MyTH4 and FERM domain containing H3)
- IL16 (interleukin 16)
- CAPNS1 (calpain small subunit 1)
- ITIH3 (inter-alpha-trypsin inhibitor heavy chain 3)
- BLK (BLK proto-oncogene, Src family tyrosine kinase)
- CNIH1 (cornichon family member 1)
- BSPRY (B-box and SPRY domain containing)
- ANKRD36BP2 (ankyrin repeat domain 36B pseudogene 2)
- ZNF821 (zinc finger protein 821)
- ELAVL4 (ELAV like RNA binding protein 4)
- RPN1 (ribophorin I)
- YRDC (yrdC N6-threonylcarbamoyltransferase domain containing)
- ANXA5 (annexin A5)
- KRIT1 (KRIT1 ankyrin repeat containing)
- FERMT2 (FERM domain containing kindlin 2)
- NALF2 (NALCN channel auxiliary factor 2)
- IPO7 (importin 7)
- C2CD2 (C2 calcium dependent domain containing 2)
- ATP6V1D (ATPase H+ transporting V1 subunit D)
- ARL6IP1 (ARL6 interacting reticulophagy regulator 1)
- BTN3A1 (butyrophilin subfamily 3 member A1)
- C6orf62 (chromosome 6 open reading frame 62)
- MSH6 (mutS homolog 6)
- HMGCR (3-hydroxy-3-methylglutaryl-CoA reductase)
- ITPR1 (inositol 1,4,5-trisphosphate receptor type 1)
- TUBB6 (tubulin beta 6 class V)
- BAD (BCL2 associated agonist of cell death)
- EPHB2 (EPH receptor B2)
- PRKACA (protein kinase cAMP-activated catalytic subunit alpha)
- CENPA (centromere protein A)
- ABCD3 (ATP binding cassette subfamily D member 3)
- KLHL26 (kelch like family member 26)
- PIK3C2B (phosphatidylinositol-4-phosphate 3-kinase catalytic subunit type 2 beta)
- CHMP2B (charged multivesicular body protein 2B)
- ZNF83 (zinc finger protein 83)
- ANXA2 (annexin A2)
- H2AZ2 (H2A.Z variant histone 2)
- GFI1B (growth factor independent 1B transcriptional repressor)
- C14orf93 (chromosome 14 open reading frame 93)
- CD86 (CD86 molecule)
- ASGR1 (asialoglycoprotein receptor 1)
- HDGFL3 (HDGF like 3)
- CCL18 (C-C motif chemokine ligand 18)
- FZD8 (frizzled class receptor 8)
- ADAM5 (ADAM metallopeptidase domain 5 (pseudogene))
- IFNA2 (interferon alpha 2)
- MYL9 (myosin light chain 9)
- CD84 (CD84 molecule)
- ZNF862 (zinc finger protein 862)

Gene set: CPC012 A549 24H-BRD-K08307026-10.0
